GSE180951 6 V 3 BLEOMYCIN MOUSE
Mus musculus, Enrichr library RummaGEO DrugPerturbations 2025

Study: GSE180951
Set type: genes differentially expressed after treatment with a drug or compound
Resource: https://rummageo.com/

Up-regulated or higher (54):
Enam, Rfx8, Ltb, Htr1a, Frem2, Clstn3, Rabep2, Kcna6, Brms1l, Hook3, Nherf4, Ctrl, Zfp804a, Ephb1, Zfc3h1, Fsip2, Ugt3a1, Hao2, Hs6st2, Ak4, Foxi2, Rimkla, Plekhg6, Nme8, Kcnt2,
Dnah6, Rgs22, Smtnl1, Tbc1d10c, S100a14, Pcdh19, Pgm1, Clic6, Igip, Hrnr, Slc6a15, Tkfc, Crocc2, Pla2g4d, Ankrd2, Chgb, Pax2, Zfp771, Hjv, Shprh, Dusp26, Slc4a1, Smarcc2, Minar2, Spata20,
Erbb4, Sncaip, Frey1, Vezt

Down-regulated or lower (46):
Stat3, Ankrd9, Ccdc117, Pnp, Pcna, Wbp11, Pnpla8, Morf4l1, Ppp1r10, Cfap77, Plaur, Hmgb2, Smcr8, WASHC2C, Dnttip2, Hspa14, Xpo1, Rap1b, Preb, Kbtbd2, Cnbp, Txnl1, Nfatc3, Tex10, Brix1,
Top1, Fnip1, Slc38a2, Avl9, Gfi1, Syf2, Dvl2, Usp6nl, Jmjd1c, Dpf3, Ccdc59, Atp6v1h, Cd86, Itprip, Rusc1, Arrdc3, Rchy1, Bhlha15, Arih2, Usp16, Casp3
